Organism: Homo sapiens
Source: Enrichr library L1000 Kinase and GPCR Perturbations
Set type: genes differentially expressed after knockdown, knockout, mutation or overexpression of the named gene
Resource: https://clue.io/

Up-regulated or higher (300):
AAK1, ABCA7, ABCC5, ABCD4, ABCF2, ABHD18, ABO, ACAD10, ADAMTS13, AHNAK, ANGPT1, APOBEC3F, APOL2, ARF6, ARFGEF2, ARHGAP1, ARL5A, ARNT, ATP5F1B, ATP5ME, ATXN7L3B, BCL2, BIN3-IT1, BRCA1, C1orf116,
C2orf72, CA5A, CAMK2G, CBL, CCDC106, CCDC88A, CCNT1, CCR6, CDKN2C, CEMP1, CENPM, CEP68, CHRD, CHRNA6, CIRBP, CLCN1, CNOT2, COMMD9, COQ7, CPSF4, CST8, CSTB, CSTF2, CSTF2T, CXCR3,
CYCS, CYTH3, DCTN4, DEFB126, DHODH, DMAC2, DNAAF8, DNAH7, DNAH9, DNAJC6, DPF3, DSPP, DYRK1B, ECH1, ELL2, ERH, EXTL2, F12, F2RL1, FAN1, FCER1A, FCGR2A, FECH, FHL5, FLJ11710,
FLNB, FOXP3, FUT2, FZR1, GABRA2, GFER, GFOD1, GGA2, GIN1, GPER1, GPR6, GPT, GRAP2, GSTCD, GSTM1, GSTM2, GUK1, H4C5, HIVEP1, HLA-DOB, HMGCS1, HNF1A, HPR, HRH2, HS3ST1,
HSPA4L, HTR7, HYAL4, IGF2BP3, IGHG1, IGLV4-60, IK, IL1RN, IL23A, IL3RA, IL5, IQSEC3, IRX4, KANSL2, KCNA4, KCNC3, KCTD20, KIAA0509, KIF26B, KLHL1, KLHL28, LEPROT, LETM1, LHX1, LIMK1,
LOC100131510, LOC399904, LRCH1, LYN, MAK, MAL, MANBA, MAP1A, MAP3K2, MARCHF5, MATN1, MAX, MBOAT7, MCM3AP, MECOM, MED6, MEGF6, MOK, MORC4, MRPL33, MRPL44, MRPS7, MTERF1, MTREX, MUC13,
MXD1, MYNN, MYO5A, NDUFB7, NDUFS6, NEBL, NECAB3, NFATC1, NFATC3, NFX1, NINJ2, NKX6-1, NR1I3, NYNRIN, OCLM, OR51E2, OR5I1, OR7E36P, ORC5, P2RX3, PALB2, PAPSS1, PARP3, PCCB, PCDHB12,
PCDHGA8, PDCD11, PDCD5, PDCD6, PDLIM4, PHAF1, PIAS1, PKD1, PKDREJ, PLCB1, PLEKHS1, PNO1, PNPLA3, POFUT2, POLL, PPDPF, PRKN, PRKY, PRORP, PSMA1, PSMA3, PSMB10, PTPRG, PXN, RAB2A,
RAP1GAP, RARB, RBM23, RGS12, RGSL1, RHEB, RNASEH1, RNF113A, RNF39, ROS1, RREB1, S1PR2, SARS2, SCAND2P, SCGB1A1, SERPINB8, SETD5, SGPL1, SIDT2, SIGMAR1, SIM2, SIRPB1, SLC13A3, SLC16A3, SLC22A4,
SLC22A6, SLC22A7, SLC25A38, SLC25A5, SLC30A5, SLC35A1, SLC38A12, SLC61A1, SLC6A11, SLC9A7, SNED1, SNRNP35, SPAG8, SPI1, SPP1, SSH3, SSTR1, ST3GAL6, ST6GALNAC2, STAT1, STOML1, STX11, SULT1C2, SUV39H2, SYNJ2,
TAP2, TAS2R14, TBC1D19, TBC1D31, TECPR2, TFAM, THEM6, THNSL1, TIAM1, TMPO, TNFAIP2, TNFRSF10C, TNKS, TNS1, TOMM20, TOMM34, TP53BP1, TRAF3IP3, TRAPPC2L, TRIM14, TRIOBP, TRMU, TRPC2, TSPAN5, TSPO,
TTC1, TTR, TUBA8, TUBB6, TUBGCP2, TYRO3, UBE3A, UBR2, ULBP1, ULBP2, USO1, UTRN, UTY, VAPA, VCX2, WFDC2, ZBTB43, ZFR, ZKSCAN1, ZMYM4, ZNF174, ZNF197, ZNF35, ZNHIT1, ZZZ3

Down-regulated or lower (300):
PAX3, ZNF324, WAC, KLRK1, PNLIPRP2, DRD3, DCAF16, NFIX, COL19A1, CCNB2, BTD, E2F8, SIGLEC9, ACSL6, PTPN1, PCP4, SMG7-AS1, PTPRK, RAP2C, SCN1A, BCS1L, BORCS8, RPS24, IAPP, CLEC4M,
TFDP2, PTGDR, TPT1, GCM2, CENPO, DIS3, LFNG, RIOK3, CTAGE11P, PSMB6, PDE5A, RNF17, ADGRG6, BMP8B, PLSCR2, GTF2F1, RRN3P1, ACTB, WASHC5, SLC18A1, CABP5, PYHIN1, GSC2, IFT74, ACYP1,
ZNF345, SLC6A2, DNAJC8, TSBP1, NCOR1, GRIN2D, NPHP1, S1PR5, H4C6, PPP2R5E, RAX, LLPH, TRIM48, MYO16, GNAS, ZNF154, ESR1, FOXD3, UGT2B17, FGF12, RAB7A, CFL1, PCCA, DGKB, AIP,
GNAT3, ITGA9, PODXL2, CLEC1B, SCN9A, NUP50, MORF4L2, LOC100130741, OR2B6, PCDH11Y, NRXN1, CLK3, DAZL, DCUN1D4, RPL13, OR12D2, PIN4, WASHC3, ZNF606, PAEP, NDST4, TRMT44, FKBP8, HIRIP3, VPS13C,
IFT81, TAS2R9, CTRB2, ACAP2, MBD2, GPR135, RPS20, CENPQ, ZNF710, CCDC86, RGS11, SMPDL3B, CALM2, FSCN2, MYF5, RPS10, ST8SIA3, RPL7A, MTHFD1, MAP7D3, SLFN12, FDXR, WNT1, EXOC6B, STEEP1,
DIAPH2-AS1, ARHGEF28, PPY2P, CDH9, PSMG2, SPO11, LBX1, AMELY, TMT1A, SNTB2, SOX1, CCAR2, TNFSF11, ACTL7A, PFN1, GLRA1, TRPA1, H4C4, PJA1, PRDM13, JADE3, GABRG2, DRG2, SLC2A4, PDAP1,
KCNH1, MED17, PIH1D1, NPVF, GABRG3, DEPP1, C1orf50, MTMR7, PCYT1B, ZCWPW1, TNP2, SUMO1, MOSPD3, RPL32, USP39, KRT36, PCDHB17P, GLP2R, PLPP3, NRBP1, PPP1R3A, ZNF180, FCN2, MYL12B, EIF2B5,
LOC100131825, HIF3A, ZFR2, CDK10, GIPR, BTBD18, VEZT, TBX6, GLO1, GEM, JUN, BTF3P11, MS4A5, SKA1, NOCT, SPINT3, MED27, PCDH7, GRN, HSD11B2, DEF8, ZNF142, ZPR1P1, UBTF, TBX3,
MTRF1L, RSU1, SGTA, GPR68, ZNF207, NT5M, BHMT2, FGF22, NFKB1, E2F5, SLC5A5, MSH4, POLR3E, SLC52A1, GYG1, HMGN2, TRPC5, PLPPR4, MAST2, HES2, MRM3, SPATA6L, PEX14, ZNF41, IL12B,
ADRA1A, HTR2C, BBS9, NTS, DEFA5, RAVER2, OR3A2, GRK5, ANKS1B, KRT37, ANP32A-IT1, ACTR1B, NUDT9, BRDT, SUPT3H, PTTG2, CD5L, KRT33B, RPS13, OS9, IFNA1, MEP1B, ADAM18, RBMXL2, PRPS1L1,
DLGAP1, LOC100505870, MACO1, MARK4, TNIP1, AHCYL1, H2BC4, H4C7, FLJ20712, NIN, GCH1, LYPLA2, KCNJ13, C22orf46P, REPS2, LECT2, CTSK, DHX40, FOXB1, ZNF184, KIAA1661, SUGP1, RPL34, GLS2, PGAP3,
THAP11, LOC57399, NDUFB2, EPM2A, ZNF442, PLA2G1B, CENPC, MMP16, H2BC13, AURKB, YME1L1, ELOA2, SLC26A1, ASB4, VPS16, GAD2, MAP3K11, JAK3, GPR31, GRM7, ATOH1, LRIF1, NECTIN3, SGSM2, GABRR2

Set: NR1H3 knockdown 96h HT29
